# Klf15 Deficiency mouse GSE7137 sample 676

Organism: Mus musculus
Source: Enrichr library Gene Perturbations from GEO
Set type: genes differentially expressed after knockdown, knockout, mutation or overexpression of the named gene
Resource: http://www.ncbi.nlm.nih.gov/geo/

Up-regulated or higher (142):
Eno3, Hspb7, Npc1, Myl1, Gpx3, Rps2, Rab12, Cited2, Mb, Ap2m1, Chac1, Hectd1, Gm2223, Apobec2, Gpi1, Capza2, Trim54, Chchd2l2, Cst3, Sesn1, Cebpd, Tpm1, Gm2710, Capn3, Cox8b,
Park7, Pvalb, Rabac1, Jph2, Tecr, Cdkn1a, Aldoa, Lgals1, Ryr1, Uba52, Atp5mc1, Cap2, Ubb-ps, Tcap, Uqcr11, Malat1, Psmb2, Synpo2, Sar1b, Gm13430, Serpinb6a, Txnip, Ybx3, Eef1a2, Fkbp5,
Tns1, Myoz1, Pfn1, Csde1, Laptm4a, Irs1, Cystm1, Myom2, Ldha, Myf6, Gm4076, Atp2a1, Tpt1, Psmb7, Fbxo32, Atp5mc3, Cpt1b, Net1, Scn4a, Gm8225, Myh4, Mylpf, Lrrc58, Psmd8, Actn3,
Ckm, Chchd10, Agl, Arl6ip5, Coxfa4, Rpl31-ps17, Mgst3, Selenow, Pde4dip, Aplp2, Apod, Gapdh, Rpl28, Nedd4, Pkm, Tnni2, Pdha1, Cox5b, Rtn4, Rpl39, Gpt2, Neat1, Pgam2, Ttn, Got1,
Atp5f1e, Tnnc2, Dcn, Cd24a, Pfkm, Gm16374, Pdlim7, Vdac1, Sqstm1, Actb, Fau, Phkb, Phaf1, Ppp1r3c, Fth1, DUSP13, Zfand5, Tnnt3, Rtn2, Casq1, Nrap, Atp1b2, Pygm, Bsg, Tle5,
Mknk2, Ndufa3, Ca3, Acta1, Clip1, Pdlim3, Cmya5, Drap1, Cnbp, BC094435, Apba3, Rpl41, Jph1, Tpi1, Tmem38a, Usp13, Ddi2

Down-regulated or lower (458):
Aamdc, Abcb4, Abcd3, Acaa2, Acacb, Acad11, Acadl, Acadm, Acadsb, Acadvl, Acat1, Aco2, Acox1, Acsl1, Actg1, Actn2, Adam9, Adh5, Adhfe1, Adipoq, Adk, Ak1, Aldh1a1, Aldh2, Aldh6a1,
Alpk3, Ankrd2, Arfgef1, Arl3, Asb11, Asnsd1, Atp1a2, Atp1b1, Atp2a2, Atp5f1a, Atp5me, Atp5mj, Atp5mk, Atp5pb, Atp5pf, Atp6v0c, Atp6v1g1, Bccip, Bckdha, Bckdhb, Bex1, Bhlhe40, Bltp2, C1qbp, Calm2,
Calr, Camk2g, Cat, Cav1, Cbfb, Ccdc6, Ccn2, Cct2, Cct7, Cdk2ap1, Cdv3, Chchd2, Cisd1, Clpx, Cluh, Cog6, Cops3, Coq8a, Cox5a, Cox6a1, Cox6a2, Cox7a2, Cox7a2l, Cpeb4, Creg1,
Cryab, Cs, Csrp3, Ctbp1, Ctdnep1, Ctsl, Cyc1, Dbi, Dbt, Dcaf11, Ddit4l, Decr1, Des, Dgat2, Dlat, Dap3, Dnajb9, Dnajc21, Dnajc8, Dusp1, Dvl1, Ech1, Echs1, Eci1, Eci2,
Eef1a1, Eef1b2, Eef1g, Eef2, Eif1, Eif2b4, Eif3c, Eif3d, Eif3e, Eif3i, Eif4a3, Eif4g3, Eif4h, Emc2, Emg1, Ephx2, Eprs1, Erdr1x, Etfa, Etfb, Etfdh, Fabp3, Fabp4, Fam162a, Fbp2,
Fdx1, Fh1, Fhl1, Fkbp9, Fmc1, Fmod, Fyco1, Gaa, Gabarapl1, Gadd45g, Gatd3a, Gcsh, Gm10268, Gm10269, Gm10335, Gm10709, Gm11702, Gm12191, Gm12508, Gm13363, GM19558, Gm5526, Gm5805, Gm6402, Gm6788,
Gm9790, Gmpr, Got2, Gpam, Gsk3a, Gstk1, Gstm1, Gstm2, Gstp1, H19, H2bc22, H2bc4, Hadh, Hadha, Hadhb, Hba-a2, Hbb-b1, Hhatl, Hibadh, Hint1, Hint3, Hk2, Hnrnpa3, Hrc, Hsd17b10,
Hsd17b4, Hspa5, Hspa8, Hspb1, Hspd1, Hspe1, Idh2, Idh3g, Ifitm3, Iftap, Iscu, Itgb1bp2, Ivd, Jtb, Kcna7, Klf10, Klf15, Klhl21, Ktn1, Lamp1, Lamtor3, Larp1, Larp4b, Ldb3, Ldhb,
Lgalsl, Lmcd1, LOC100044627, LOC100503055, LOC100503721, LOC100505088, LOC630855, Lpl, Macrod1, Mat2b, Mbnl1, Mcrip2, Mdh1, Mdh2, Mfn1, Micos10, Mlxipl, Mlycd, Mmut, Morf4l1-ps1, Mpc1, Mpc2, Pfn2, Mrfap1, Mrpl22,
Msrb1, Mtres1, Mup7, Myh2, Myh7, Myl12a, Myl2, Myl3, Mylk2, Myoz2, Naca, Nap1l4, Nckap1, Ndrg2, Ndufa1, Ndufa11, Ndufa2, Ndufa5, Ndufa8, Ndufa9, Ndufab1, Ndufb10, Ndufb11, Ndufb3, Ndufb4,
Ndufb5, Ndufb6, Ndufb9, Ndufc2, Ndufs1, Ndufs2, Ndufs3, Ndufs7, Ndufv1, Ndufv2, Nfkbia, Nfkbib, Nfs1, Nnt, Npm1, Nr4a1, Oat, Oaz1, Ogdh, Oxct1, P4hb, Paics, Paip2b, Pank1, Pbxip1,
Pcbp1, Pdhb, Pdk4, Pebp1, Pgm2, Phb2, Phlda3, Phpt1, Phyh, Picalm, Pigp, Pim3, Pink1, Plin4, Plin5, Pnpla8, Polr2b, Pomp, Ppargc1a, Ppia, Ppm1b, Ppp2ca, Ppp2r1a, Pptc7, Prdx3,
Prnp, Prxl2b, Psma2, Psma3, Psma5, Psmc2, Psmc3, Psmd12, Psmd6, Ptp4a3, Pxmp2, Rab5a, Rab6a, Rack1, Rbbp7, Rbfox1, Rbl2, Rbm38, Rere, Rgcc, Rheb, Rhob, Rnaset2a, Zfp36, Rpa1,
Rpl10, Rpl10a, Rpl11, Rpl12, Rpl13, Rpl13a, Rpl14, Rpl17-ps10, Rpl17-ps9, Rpl21, Rpl22l1, Rpl23, Rpl23a, Rpl27, Rpl27a, Rpl3, Rpl35, Rpl35a, Rpl36, Rpl36a, Rpl36al, Rpl38, Rpl4, Rpl6, Rpl7, Rpl8,
Rpl9, Rps10, Rps11, Rps12, Rps13, Rps14, Rps16-ps2, Rps18, Rps18-ps6, Rps26, Rps27a, Rps28, Rps3, Rps3a1, Rps4x, Rps6, Rps6-ps4, Rps7, Rps9, Rpsa, Rrs1, Rtraf, Rwdd1, Rxrb, Samd4,
Samm50, Saraf, Scarb2, Scd1, Sdha, Sdhb, Sdhc, Selenbp1, Selenop, Selenot, Serpine2, Sgca, Sgk1, Sh3bgr, Slc16a1, Slc25a20, Slc25a25, Slc25a3, Slc25a42, Slc2a4, Slc44a2, Smpdl3a, Smpx, Smtnl1, Snrk,
Snrnp27, Snx17, Snx3, Sparc, Sparcl1, Srp19, Srp54a, Srp68, Stard7, Sucla2, Suclg1, Sumo1, Synj2bp, Tango2, Tcea3, Tcp1, Tex2, Thbs4, Timm10, Timm17a, Timm23, Timm8b, Tmbim6, Tmem109, Tmem126a,
Tmem140, Tmod4, Tmsb4x, Tnks2, Tnnc1, Tnnt1, Tob1, Tob2, Tpm2, Trappc2b, Trip10, Trp53inp2, Tsc22d1, Tuba1b, Twf2, Txlnb, Uba1, Ubac1, Ubc, Ubr5, Ucp3, Uqcrc1, Uqcrc2, Uqcrfs1, Uqcrh,
Uso1, Vcp, Vdac2, Vdac3, Wnk1, Xirp1, Ywhae

Study: GSE7137
